# TIGD3

Organism: Homo sapiens
Source: CM4AI KOLF21J CRISPRi Gene Perturbation Atlas, Harmonizome

Up-regulated genes (225):
ABCA4, ACTL8, ADAM20, ADAM28, ADIPOR1, AGO4, AGR3, AKAIN1, ANKRD30A, ANXA1, ANXA10, AP3B2, ARHGAP10, ARHGAP20, ARID4B, ARMCX6, ARX, ASAH2, ATP10B, AWAT1, AZU1, BAZ2A, BEST4, C1orf162, C1QL2,
C9orf57, CA5A, CAPN9, CATSPERH, CCDC74B, CCER2, CCN5, CD68, CDH10, CECR2, CERS3, CFAP47, CFAP97D2, CHRM4, CIB3, CLEC17A, CLEC20A, CLEC2A, CLRN2, CNOT4, COL20A1, COX8C, CRACDL, CSDC2, CTAG2,
CUX1, CYP24A1, CYP2A6, CYP2D6, DAZL, DEPDC5, DERPC, DNAJC5G, EGR1, EGR2, ENPP6, F5, FAM117B, FAM151A, FBXO28, FCER1A, FCER2, FOXS1, GAGE10, GARRE1, GCSAM, GDF9, GLYATL3, GPD1, GPR52,
HBG2, HELZ, HORMAD1, IDUA, IL1A, JADE1, KCNA2, KCNA5, KCNS1, KHDC3L, KLK15, KLK5, LCN12, LCORL, LINC02798, LIPC, LOXL4, LRRC4, LTF, LVRN, LYPD5, MAGEB3, MBIP, MCF2L2, MCOLN2,
MEIS3, MKRN3, MPO, MRPS18B, MS4A3, MTF1, MYO6, MYZAP, NKX2-6, NMBR, NMUR1, NOCT, NOG, NR1H4, NT5C1B, NT5DC4, NUPR1, NYAP2, OPN1SW, OR13G1, OR2L2, OR56A3, OR7C1, OR9H1, PADI4,
PAGE2, PALD1, PATE4, PDZD9, PGAM4, PHYHD1, PIM3, PLA2G2C, PLA2G7, PODXL2, POLD1, POU2F1, PPP1R14D, PRAP1, PRDM10, PRDM7, PRLHR, PRND, PTGS2, PTTG2, QRFP, RAB40AL, RAB7B, RAG1, RBM44,
RBX1, RFPL2, RNF130, ROBO1, ROPN1L, RPL27, RSPH10B2, SAA4, SASH3, SCN10A, SDF2, SDR16C5, SECTM1, SEPTIN14, SERPINA5, SFRP4, SGPP2, SHOX2, SIGLEC16, SLC35D3, SLC36A3, SLC39A5, SMAD7, SNCAIP, SOX21,
SPANXC, SPEGNB, SPEM2, SPRN, SRPK2, ST18, STAC2, STARD9, STRA8, SYT15, SYT6, TAFA5, TAS2R19, TCAP, TCEA3, TCERG1L, TEAD1, TGM7, TLR6, TM4SF18, TMEM191B, TMEM207, TMEM275, TMIGD3, TOPAZ1,
TRADD, TRIM50, TRIM59, TSHZ1, TTI2, TUBGCP6, TXNDC16, TYROBP, UBE2G2, UBE2L5, UCN, UMODL1, VAMP8, VEZT, WDFY4, ZACN, ZBTB18, ZC3H6, ZFP41, ZIC4, ZNF37A, ZNF563, ZNF575, ZNF814, ZSWIM6
